# Mouse hippocampus 3 months vs 16 months GDS2654 aging:61

Organism: Mus musculus
Source: Enrichr library Aging Perturbations from GEO
Set type: genes differentially expressed between older and younger samples
Resource: http://www.ncbi.nlm.nih.gov/geo/

Up-regulated or higher (296):
Acaa2, Acly, Aco2, Actb, Adcy9, Adora2a, Ahcyl1, Alcam, Ank, Ank3, Apoe, Arglu1, Arl3, Arpc2, Arpp19, Atl2, Atp1b3, Atp5c1-ps, Atp5f1a, Atp5if1, Atp5mj, Atp5mk, Atp5pf, Atp5po, C4a,
Ca2, Cacna2d3, Cd47, Chchd10, Chd4, Chtop, Ckb, Clk1, Clpp, Cltc, Cntn1, Cops6, Cox17, Cox5b, Cox6a1, Cox6c, Cox7a2, Cox7a2l, Cox7c, Cpe, Csnk1e, Csrp1, Cst3, Ctdsp2, Ctnnd2,
Ctss, Cuedc2, Dbi, Dbndd2, Degs1, Dlg1, Dlg4, Dnajc7, Dnajc8, Drd2, Dusp1, Dynll2, Dynlt1a, Eef1d, Egln2, Egr1, Eif1, Elob, Elovl1, Erdr1x, Evi2a, Ewsr1, Fasn, Fbxw7, Fkbp2,
Foxo3, Foxp1, Fth1, Ftl1-ps2, Gad1, Gatm, Glud1, Glul, Gm10221, Gm10709, Gm10845, Gm11353, Gm15772, Gm3724, Gm4354, Gm6570, Gnb5, Gng5, Golga7, Gpd2, Gpx4, Grcc10, Gria2, Gstp1, Hba-a1,
Hbb-b1, Hbb-b2, Hipk2, Hk1, Hras, Hsp90b1, Hspa5, Hspa8, Htra1, Id4, Igf1r, Igfbp6, Itpr1, Jph3, Kcna1, Kcnab1, Kdelr1, Kif5b, Klf13, Klf9, Lamp1, Ldhb, LOC674800, Map7d1, Mapk8ip1,
Mapt, Mark2, Mef2c, Meg3, Mia3, Micos10, Micos13, Mobp, Mrps21, Mt1, Mxd4, Mxi1, Naca, Napa, Nbr1, Ndrg1, Ndrg2, Ndufa13, Ndufa2, Ndufa5, Ndufa7, Ndufa9, Ndufb10, Ndufb11, Ndufb5,
Ndufb6, Ndufb7, Ndufb8, Ndufb9, Ndufs2, Ndufs5, Ndufs6, Nfic, Ngef, Nop53, Npm1, Npy, Nr4a1, Nucleolin, Oga, Ogdh, Park7, Pcp4, Pcp4l1, Pde1b, Peg3, Penk, Pfdn2, Pisd, Pkp4,
Plekhb2, Ppp3ca, Pptc7, Prdx1, Prdx6, Mbp, Prkacb, Psat1, Psma3, Psmd7, Ptpn1, Ptpn5, Ptprd, Pura, Pvalb, Qdpr, Rabac1, Rap1gap, Rasgrp2, Rbm39, Rbx1, Rgs2, Ro60, Rpl10, Rpl10a,
Rpl12-ps1, Rpl13, Rpl18, Rpl19, Rpl21, Rpl22l1, Rpl23a, Rpl27a, Rpl28, Rpl3, Rpl34, Rpl36, Rpl37, Rpl37a, Rpl5, Rpl6, Rpl7, Rpl7a, Rpl8, Rplp1, Rps10, Rps11, Rps15a, Rps16-ps2, Rps17,
Rps18-ps6, Rps19, Rps2, Rps23, Rps24, Rps26, Rps27a, Rps27rt, Rps28, Rps3, Rps3a1, Rps4x, Rps5, Rps6, Rps7, Rpsa-ps10, Rrp1, Rtn4, Satb1, Scd2, Sdhb, Septin4, Serpine2, Sez6, Sgk1,
Slc25a11, Slc25a4, Slc32a1, Slmap, Smad4, Smarcc1, Smim48, Snhg11, Snrpd2, Snx3, Sorbs1, Sowaha, Sp1, St8sia3, Stard10, Stmn1, Stmn4, Strn, Sumo3, Sun2, Tab2, Tac1, Tef, Tia1, Timp3,
Tmem250, Tmsb10, Tmx2, Tnk2, Tomm7, Tomm70a, Top1, Tpt1, Ttr, Ube2r2, Ubl5, Uqcc2, Uqcr10, Uqcr11, Uqcrc2, Uqcrh, Vcp, Vdac3, Vti1b, Ybx1, Zmiz2

Down-regulated or lower (304):
Atp6v0b Retreg2 Zfp706 Chrm1 Lrp1 Grin1 Ncs1 Rnf10 Lypla2 Rab10 Plppr2 Ptms Fkbp1b Tmsb4x Slc30a3 Dnm1 Sptbn2 Arf1 Lmo7 Ubb Zwint Pcdhga10 Cck St6galnac5 St6galnac6
Atp6v0e2 Akap8l Gaa Rnf14 Atp9a Mapk9 Mapre3 U2af2 Pip5k1b Jund Ap2b1 Tmem191 Myl12b Dnajc5 Asns Hdac6 Nisch Ap2a2 Gpr12 Bsg Prkcd Tubb4a Faah Rogdi Sec61a2
Apbb1 Prkcg Ghitm Polr2g Mypop Wbp1 Nomo1 App Mapk1 Ly6e Gapdh Adam11 Smpd1 Gabbr1 Sgip1 Tubb3 Map2 Psmd3 Rab7 Gabrb3 Ncdn Slc22a17 Eif1b Stmn2 Napb
Arl6ip1 H1f10 Ptgds Eif4g3 Tspyl1 Capns1 Usp22 H1f0 Csnk1g2 Gabrg2 Ptk2b Ly6h Ywhag Cacna1a Hpca Ntsr2 Cyfip2 Hivep2 Copa Git1 Calm2 Or13j1 Igsf8 Tuba1b Atxn10 Sst
Thy1 Dock9 Ypel3 Wdr6 Npdc1 Schip1 Igf2 Ndfip1 Prkcb Cs Hsp90ab1 Neurod2 Tspan7 Ctsd Nnat Pfkl Klc2 Tubb5 Crmp1 Prnp Bbln Nell2 Plp1 Sptbn1 Arpc4
Rac1 Igf1 Gabra2 Ptov1 Ppp3r1 Rgs14 Hacd3 Rnf220 Stam Eef1a1 Psd Sh3gl2 Fgf13 Sgta Uqcrq Pls3 Eno2 Pacsin1 Ywhaz Cand1 Nudcd3 Ensa Uqcrc1 Rock2 Nfyb
BC094435 Skp1 Ywhah Dmtn Wbp2 Hsph1 Spock2 Hprt1 Tspyl4 Gnb2 Sez6l Atp6v0d1 Camk2b Icam5 Arl2bp Prkaca Rack1 Atp13a2 Syngr1 Ssr3 Pfn2 Rtn1 Olfm1 Aatk Tubb2a
Hmgcs1 Wfs1 Stx12 Sdhc Tpi1 Bok Polr2a Thra Spock1 Socs5 Mt3 Cnih2 Trpc4ap 2900097C17RIK Pkm Nsf Wdr1 Srst Eef1a2 Grina Mlf2 Leng8 Rasgrp1 Btbd3 Ufd1
Atp6v0a1 Ccn3 Ncor2 Plk3 Scn1b Stxbp1 Agrn Myl12a Ppp2r1a Tpm3 Tuba4a Gng2 Alg2 Kif5a Cox18 Ywhab Sult4a1 Tuba1a Cdc50a Eif3c Kif5c Efna3 Gng3 Syn2 Dnaja1
Tmem165 Igfbp2 Nsmf Nrep Fkbp1a Tuba1c Epha7 Nptx1 Ctnnb1 Calm3 Tmem223 Eid1 Sncb Map1lc3a Marcksl1 Basp1 Cry2 Trim37 Cstpp1 Pebp1 Uchl1 Brk1 Get3 Arhgap39 Gabarapl1
Gria1 Reep5 Cpne6 Nipsnap2 Syt1 Arhgef25 Gdi1 Wbp11 Prkar1a Syt11 Mas1 Gnas Ppia Dync1i1 Gabra1 Kif1a Hgs Rnasek Srsf2 Spin1 Atp6v0c Epha4 Pcsk1n Snap25 Yipf3
Mcrip1 Zfp94 Serpini1 Prkar1b Rangap1 Fscn1 Snca Rnf167 Arf3 Vsnl1 Ap2m1 Chgb Tle5 Dynll1 Ptprs Dkk3 Morf4l2 Azin1 Cplx1 Ppp2r2b Lats2 Cfl1 Tspan5 Calm1 Tmem50b
Acot7 Prepl Ociad1

Study: GDS2654
